# PHF2

Organism: Homo sapiens
Source: Harmonizome dataset CM4AI KOLF21J CRISPRi Gene Perturbation Atlas
Set type: gene perturbation
Association: gene-gene perturbation associations by differential expression of gene A following perturbation of gene B
Measurement: gene expression by RNA-seq

PHD finger protein 2. This gene encodes a protein which contains a zinc finger-like PHD (plant homeodomain) finger, distinct from other classes of zinc finger motifs, and a hydrophobic and highly conserved domain. The PHD finger shows the typical Cys4-His-Cys3 arrangement. PHD finger genes are thought to belong to a diverse group of transcriptional regulators possibly affecting eukaryotic gene expression by influencing chromatin structure. [provided by RefSeq, Jul 2008] (NCBI Entrez Gene Database, 5253)

Increased expression (241):
NXPE2, SELPLG, ALB, LAX1, SLC5A9, RXFP2, SERPINA12, IGFL3, CABP4, PRELP, MGAM2, ZACN, CD6, COL20A1, WDR37, MTNR1B, KLHL30, NKX2-6, CAPN14, COX7A1, OR2A2, ISM2, RAET1E, TPBGL, CELA3A,
CELA3B, ARSF, GFI1, OTUD6A, TMEM89, OC90, S100A5, S100A9, HLA-DRB5, ATOH8, CAPS, PECAM1, TNIP3, SLC23A3, HGD, HES3, NCF1, LRRC14B, LMO1, FFAR4, UCP1, PAX6, XCL1, RSPO1, LGALS4,
CHRD, DRC5, PTH1R, GBP4, GPR33, TCERG1L, DNAAF1, OTOR, TMPRSS6, TREX2, MYPN, CFC1, SPATS1, IRAG2, VEGFD, GNG14, EXOC1L, REELD1, CD8B2, C20orf204, LY6L, H2AB1, MPIG6B, DYNLT4, CIROP,
FAM228A, HTR3C, SLC9A4, MC1R, MYH15, MYH13, GZMM, DMBX1, HAPLN2, CXCL16, MSX2, CD79A, SLC9A3, CFAP45, KCNT1, MS4A5, HNF1A, ACE2, ABCB11, TAS1R1, OOSP1, MTMR11, TACR2, GLIPR1L2, CCR4,
VSX2, GNA15, DBX2, VWA3A, FAM25C, CYP26B1, NUTM2F, P2RX2, FADS6, NR2E1, ACTR3C, MAGEA9B, C8G, AQP10, GLT6D1, RERGL, LRRC74A, CPA1, DRD5, AGR3, FNDC9, OR5T3, UBQLNL, TFAP2A, KCNS2,
CRYBB2, PCDHGB1, LRRC32, HS3ST6, CXCR2, CTAGE9, CYP2A6, CLEC4C, POU2AF1, PDCD1, STMND1, TPPP3, SLCO1C1, SPON2, PNLDC1, MAS1, SH2D1A, KRTAP10-2, PHGR1, SLC17A3, GOLGA8H, EFS, PDK4, OR52N4, FOXS1,
BRPF3, SP6, ZAP70, DMRTB1, SEL1L2, RNASE6, IRX5, GPRC5D, NLRP5, INSM1, NR5A1, PADI6, ANKRD30B, OR52I2, CD22, HTR1B, DSPP, NPR3, DHRS9, CTRB1, PLPPR1, RAD21L1, TNFRSF13C, MUC16, HMGB1,
TRIM39, DESI1, NIPA2, SGO2, NOL12, S100A10, RNF34, CYTL1, LY86, MAGIX, PPP2R3A, RAB3IL1, KRT17, CSNK2A3, TXNL4A, MED16, NECTIN2, SIT1, ZNF347, MGA, LSM7, OR2A12, PTX3, GABRB1, PPIA,
IKBKB, SPATS2L, THAP12, ING5, SQLE, AMMECR1, STK38, RPL30, MANBAL, ZBTB2, TESC, RNF138, MAP1LC3A, NFKBIL1, CEBPZOS, THOC7, ZNF689, RPL21, NBDY, CEMIP2, SH3GLB2, IFT27, MRPS33, DRC4, TMED2,
TMA16, MRPL3, FAM110B, COX6A1, SPINT2, KRT10, EDRF1, TIMM17A, GAR1, PSMG4, U2AF1L4, PSMB1, TOMM22, GTPBP3, HMCN1, EVI5

Decreased expression (103):
SLC20A1 HCST PF4 SCN1B POLE2 ZNF319 ADCY2 ABCG8 LOC107985101 IGSF9 RNF17 RHBDF2 GJA9 CSMD3 SSTR5 EPHB3 DPPA3 GMNC AIFM3 RAMP1 RASSF6 NDRG1 ADIRF LMNTD2 CDKN2A
MIA NLGN4X VWA7 OR8D4 PCDHB11 ZNF703 H2BC3 PCDHB14 LAMA4 PRMT6 GCNT1 TIA1 CCDC172 SPATA2 NUP107 RUNDC3A CSPG4 PFKFB1 PLEKHH1 WDR83 CADM2 DCHS1 HMGCLL1 SLITRK4 MED28
GFPT1 MAGI1 ROBO3 PTPRS EFEMP2 DENND5B ATP1A3 TMX2 CATSPERG GGT1 RASL11A SOX30 AKIP1 PLCH1 NTS CELSR3 USP47 WIPF3 STK32C CABP1 BANK1 TBX6 LOC112694756 KCNJ13 GLIS1
ICAM1 HIPK1 TEP1 ELP4 PRSS35 C6orf62 FMN1 COX8A ZNF615 RHBDD2 SLC16A5 NBPF11 ZNF799 ZFP69 THOP1 PKDCC KIF21B STK3 ZNF814 DDX60 DHX35 SEZ6L2 PDE8B ZNF629 PPIL2
MINDY1 NIPAL2 ACER2
